Organism: Homo sapiens
Source: Harmonizome dataset LINCS L1000 CMAP Signatures of Differentially Expressed Genes for Small Molecules
Set type: small molecule perturbation
Association: gene-small molecule associations by differential expression of gene following small molecule perturbation
Measurement: gene expression by L1000 assay

Increased expression (51):
- NUDT9 (nudix hydrolase 9)
- GPNMB (glycoprotein nmb)
- CLEC2B (C-type lectin domain family 2 member B)
- HSPB8 (heat shock protein family B (small) member 8)
- DHCR24 (24-dehydrocholesterol reductase)
- MPZL2 (myelin protein zero like 2)
- CP (ceruloplasmin)
- SFTPC (surfactant protein C)
- HMGCS1 (3-hydroxy-3-methylglutaryl-CoA synthase 1)
- LAPTM4B (lysosomal protein transmembrane 4 beta)
- NPC2 (NPC intracellular cholesterol transporter 2)
- SFTPD (surfactant protein D)
- SC5D (sterol-C5-desaturase)
- DKK1 (dickkopf Wnt signaling pathway inhibitor 1)
- BZW2 (basic leucine zipper and W2 domains 2)
- SLC15A2 (solute carrier family 15 member 2)
- FASN (fatty acid synthase)
- ME1 (malic enzyme 1)
- EGR1 (early growth response 1)
- SRD5A1 (steroid 5 alpha-reductase 1)
- CYP4B1 (cytochrome P450 family 4 subfamily B member 1)
- ETS2 (ETS proto-oncogene 2, transcription factor)
- MXRA5 (matrix remodeling associated 5)
- FABP7 (fatty acid binding protein 7)
- LSS (lanosterol synthase)
- SFTPB (surfactant protein B)
- SLC34A2 (solute carrier family 34 member 2)
- FOSB (FosB proto-oncogene, AP-1 transcription factor subunit)
- IDH1 (isocitrate dehydrogenase (NADP(+)) 1)
- MSMO1 (methylsterol monooxygenase 1)
- SQSTM1 (sequestosome 1)
- ARL4C (ARF like GTPase 4C)
- ATF3 (activating transcription factor 3)
- XIST (X inactive specific transcript)
- PDLIM1 (PDZ and LIM domain 1)
- DHCR7 (7-dehydrocholesterol reductase)
- GREM1 (gremlin 1, DAN family BMP antagonist)
- FGFR4 (fibroblast growth factor receptor 4)
- TIPARP (TCDD inducible poly(ADP-ribose) polymerase)
- INSIG1 (insulin induced gene 1)
- KYNU (kynureninase)
- DAPK1 (death associated protein kinase 1)
- TSPAN13 (tetraspanin 13)
- NSDHL (NAD(P) dependent 3-beta-hydroxysteroid dehydrogenase NSDHL)
- CST6 (cystatin E/M)
- IGF2BP3 (insulin like growth factor 2 mRNA binding protein 3)
- 1060P11.3
- SLC19A2 (solute carrier family 19 member 2)
- NEBL (nebulette)
- GSTA4 (glutathione S-transferase alpha 4)
- IDI1 (isopentenyl-diphosphate delta isomerase 1)

Decreased expression (29):
- CXCL12 (C-X-C motif chemokine ligand 12)
- TCN1 (transcobalamin 1)
- GJA1 (gap junction protein alpha 1)
- PCNA (proliferating cell nuclear antigen)
- KDM5D (lysine demethylase 5D)
- CXCL8 (C-X-C motif chemokine ligand 8)
- FABP4 (fatty acid binding protein 4)
- TFF1 (trefoil factor 1)
- IGF1R (insulin like growth factor 1 receptor)
- PSD3 (pleckstrin and Sec7 domain containing 3)
- DDX3Y (DEAD-box helicase 3 Y-linked)
- NGRN (neugrin, neurite outgrowth associated)
- CA12 (carbonic anhydrase 12)
- TYMS (thymidylate synthetase)
- MYBL1 (MYB proto-oncogene like 1)
- DSE (dermatan sulfate epimerase)
- EPB41L2 (erythrocyte membrane protein band 4.1 like 2)
- MARCKS (myristoylated alanine rich protein kinase C substrate)
- RBM47 (RNA binding motif protein 47)
- TM9SF3 (transmembrane 9 superfamily member 3)
- SRGN (serglycin)
- BASP1 (brain abundant membrane attached signal protein 1)
- LYZ (lysozyme)
- G0S2 (G0/G1 switch 2)
- TCFL5 (transcription factor like 5)
- PDGFC (platelet derived growth factor C)
- KCTD12 (potassium channel tetramerization domain containing 12)
- MAF (MAF bZIP transcription factor)
- PRKACB (protein kinase cAMP-activated catalytic subunit beta)

Gene set: BRD-K79018442_KIN001-260;_A375_24_h_10_um
